Organism: Homo sapiens
Source: BioGRID ORCS
Library: Avana (CRISPRn, knockout, Cas9)
Format: Pool, negative selection
Genes scored: 17670
Analysis: CERES
Hit criterion: Score.2 (FDR) < 0.05
Study: Meyers RM (2017), PMID 29083409

Hits (2137):
CDC123, POLR2L, SNRPD1, PSMA6, SARS1, UTP4, RAN, SNRNP200, EEF2, BUB3, PSMD14, YARS1, AIRIM, DYNLRB1, PDRG1, WDR82, SMU1, CCT3, RPP21, POLR1C, CHAF1B, SS18L2, RPL11, UTP15, RPS20,
PSMD7, POLR2J, VPS25, FARSB, ETF1, RPL12, KPNB1, CDC16, TRMT112, CDC45, MAK16, POLR2B, CDK7, PSMB5, YRDC, DBR1, ANKLE2, DDX49, RPL37, ATP6V1B2, TXNL4A, ATP1A1, SYS1, ATP6V1F, PSMB3,
WDR43, SNRPF, EIF3A, RPL23, LSM2, DPAGT1, KIF11, ESPL1, CIAO1, SNRPB, RUVBL1, WEE1, INTS11, RRM2, SF3B4, MASTL, GINS2, PHF5A, PDCD2, RPS11, POLR3H, RACK1, DONSON, TOP2A, SRSF2,
RNGTT, EIF2S1, POLR3A, SAE1, PPWD1, OSGEP, PAFAH1B1, RFC2, FAU, KARS1, TBC1D3C, POLR2I, MYC, GINS1, ANAPC11, POLR2E, HSPA9, CDK1, PRPF19, RPS16, RSL24D1, ATP6V0C, RPL10A, LUC7L3, CHEK1,
SF3A1, DHX37, PCNA, SPC24, RPL27, ATP2A2, RCC1, RPLP2, TUBGCP2, MIS18A, PSMA5, CHMP6, SDE2, SNRPA1, GUK1, EIF3CL, EIF2B3, LRR1, TRIAP1, DTL, NIP7, PRPF38A, NEDD8, LTO1, RRM1,
RPL14, IMP4, WDR18, PRELID1, RPS13, EIF3G, MTREX, RPL9, POP5, PSMB4, NEDD1, RUVBL2, SF1, MED30, BUD31, RPS29, NSF, USP5, CDCA8, CPSF1, BIRC5, DUT, ELOB, PLK1, EIF4A3,
TAF1C, TARS1, RABGGTB, PRC1, CENPW, PSMA1, RBM22, DNAJC17, RRP12, PUF60, PSMA3, GTPBP4, NUP93, DDX54, TRNT1, CCT4, SF3B3, SNRPD2, CDC23, BUB1B, HNRNPK, PRPF8, RPS9, UBR4, TIMELESS,
PFDN2, SCAP, UBL5, PELP1, LYRM4, HAUS5, NOL10, NCAPG, U2AF1, AARS1, RPL19, SNRPE, PRPF31, RPL4, COPB1, PSMA2, THAP1, MMS22L, NARS1, NUDT21, CDC27, EIF3E, DHDDS, BUD23, BRF2,
POLR1A, CDC5L, ARL2, GGPS1, SEC13, MTBP, POLR2A, COPA, GTF3A, RFC3, HAUS1, YARS2, GPN2, EIF3I, RPN1, SNU13, DDX55, RPL18, CENPN, DDB1, NUP85, ALG11, RPL3, CSE1L, NOP58,
SF3B5, ERH, PMPCA, RPL7, SPOUT1, UBTF, SRSF3, PSMC5, TUBB, NACA, EXOSC8, MDN1, SUPT6H, COPG1, GSPT1, CARS1, SNAPC1, DHX15, MARS2, XAB2, POLE, POLR3B, MRPL21, SOD1, AURKB,
RABGGTA, ECD, VCP, HNRNPC, ZPR1, GTF2A2, RACGAP1, CTCF, RPL8, SRP14, EIF1AD, MED11, ALDOA, RPL24, POLR2C, ISCU, TIMM10, ORC6, YJU2, AFG2B, RPS15A, SLC39A7, TBCB, FBL, TBC1D3H,
RAE1, SEC61A1, SUPT5H, POLR3K, COPS6, MCM7, SBDS, COPS5, TANGO6, TCP1, GEMIN5, INCENP, U2AF2, NOP16, PWP2, NCAPD3, TRRAP, BYSL, RPL27A, WBP11, NCBP2, GTF2B, XPO1, YKT6, SNRNP25,
SRSF7, NELFB, CLNS1A, NIFK, RPLP0, PFN1, CIAO3, ZNF830, RPL17, PAK1IP1, RPAP1, PSMA7, PRPF38B, CDT1, RPP40, PSMG4, SFPQ, TTC27, CFAP298, PHB1, PSMB6, RNPC3, URB1, DDX41, DTYMK,
PPA1, CRCP, CWC22, POLR2K, GPN3, DYNC1H1, CPSF3, WDR55, MTOR, COPB2, DNM2, GPN1, CNOT3, WDR5, NAA50, TINF2, WDR77, LONP1, RPL7A, DCTN5, NOL6, ELP5, RPS24, PRMT1, USP36,
PRIM1, SF3B1, SUPV3L1, DYNC1I2, NUS1, HYOU1, POLD3, PSMD4, TRAPPC3, SNRNP35, CDC37, RPA1, WDR74, CDAN1, SRBD1, NOP10, DARS1, INTS3, COPE, CENPK, WDR12, SMC3, TUBG1, SAP30BP, SNRPG,
CKAP5, XRN2, SNAPC5, SNW1, TAF6, CCNA2, DDX56, CHCHD4, PMPCB, SYMPK, ATP6V0B, TUT1, RPL5, VMA22, NUTF2, ELP6, DAD1, MAD2L2, BANF1, SBNO1, RPL18A, ARCN1, NCBP1, ANAPC4, TSR1,
RPS19, HSPE1, SSU72, RPL32, LSM7, PKMYT1, PSMB2, PCBP1, CPSF4, GAPDH, IARS1, SNRPC, NOC3L, POLR2D, CSNK2B, EIF3B, PIK3C3, PSMD3, GRB2, DHX33, PRMT5, RPS28, NCAPH2, CLTC, CDC6,
DHX8, HARS1, VARS1, PPP4C, OIP5, ELP3, CHD4, RPL31, RPS6, CHCHD1, MCM6, EPRS1, SRP54, ZMAT2, EIF2B2, TAMM41, PRPF6, SF3A2, PPP1R12A, CDC7, TOMM22, MRPS23, PSMA4, PDCD11, MCM5,
TOP3A, NFS1, WDR75, SNRNP70, RBM8A, DPH3, NMD3, TONSL, WARS1, EXOSC6, IMP3, CCT2, RSL1D1, MRPL33, ALG2, RPS3, EIF4A1, NOC4L, RPS27A, MRPL57, HDAC3, NMT1, POLE2, RRS1, NUP133,
PFDN6, SNAP23, SASS6, MRTO4, NHLRC2, TRAPPC1, PABPN1, RPS25, NUF2, RNMT, SMC2, TOMM40, ABCE1, RRN3, ANAPC2, CLP1, QARS1, TRAPPC4, RPL13, DNAAF10, WDR1, CTDP1, EIF5, TICRR, CHMP2A,
GTF3C6, KRR1, MED8, AK6, SLU7, TBL3, TRAIP, DDX42, RPS17, ATP6V1A, EIF3F, PTPMT1, MCM2, PSMD13, NLE1, SF3A3, DDX10, CAPZB, RPS8, XRCC6, DHPS, EXOSC4, PFDN1, GPS1, METTL16,
RPS12, NPLOC4, EIF3D, MIS18BP1, ZNHIT2, NAA15, NOP56, NUP43, UBA2, NOB1, SMG1, CDC20, SF3B2, EEF1A1, ARIH1, SAP18, TRAPPC11, PRELID3B, UTP20, CDIPT, CNIH4, AURKA, RARS2, EARS2, RPS23,
HNRNPH1, WDR3, EXOSC5, RPP30, MAT2A, LETM1, POLR3F, RAD21, KANSL3, UPF2, SNRNP27, ABCF1, PTPN23, ACTR2, GEMIN6, PMF1, MRPL15, RPA2, NAPA, PPP1R10, PLK4, COG3, PCF11, POLR2G, MED4,
EMC3, MRPL53, SACM1L, AFG3L2, MARS1, CDK9, RPL38, RBBP4, URM1, NOP2, BANP, EXOSC10, PAM16, TNPO3, GINS4, TRAPPC8, URI1, MRPL10, GRPEL1, WNK1, UPF1, KCMF1, INTS6, NVL, ALG14,
RBM25, POLR1H, INTS9, SENP6, MRPL43, ATP6V1G1, HINFP, PCBP2, TSPYL5, ROMO1, PSMC6, ZBTB11, TPX2, PREB, RTCB, COPS8, NRF1, NHP2, UBE2M, MOCS3, NUP205, TMA16, CIAO2B, RPS18, PSMC3,
RPN2, RPL37A, KAT8, RTTN, ECT2, POLR2F, SGF29, ARMC7, NUDC, HEATR1, TARS2, MRPS14, RBM19, RIOK1, PPP1R15B, HJURP, RBM17, CHMP4B, IARS2, RBBP6, PRKRA, RPL23A, MRPS11, EIF6, DCTN6,
PYROXD1, MRPS12, EFTUD2, MMS19, CENATAC, SMC4, SNAPC2, AARS2, NOP14, PGS1, GTF2E1, CIAPIN1, SARS2, ACTL6A, HNRNPL, HSPA5, SPC25, SLC7A6OS, NDOR1, POLD1, MRPL39, VHL, RPL15, NOL9, DDX20,
RBM39, IPO11, MRPL12, SEH1L, EP400, STRAP, RPS5, LSM8, RFT1, RPL26, MTPAP, PES1, NAE1, NOP9, KRI1, PPIL4, CMTR1, MFN2, CTU2, INTS1, MRPS6, BRIX1, EMC7, MRPL18, BRD4,
EXOSC2, NCAPG2, ZNF207, TBCC, ISY1, DNM1L, PSMD1, RPS14, PPP1R8, RPS3A, CENPT, GARS1, ST20-MTHFS, DCTN2, POLR1B, PHB2, NRDE2, BMS1, RMP64, TRAPPC5, ZNHIT3, ANAPC1, DNAJC11, TIMM44, TFIP11,
ADAR, RAD51, VMA12, CCNH, UBE2I, CPSF2, RPTOR, RPP14, MLST8, PNPT1, EIF2B4, ZMAT5, ANAPC15, RANGAP1, XRN1, POLR1E, PELO, THOC7, TUBGCP4, PCID2, MRPL41, KTI12, HARS2, ACTR1A, TTI1,
FCF1, SNF8, UTP3, TARDBP, EIF3M, FNTB, PSMC1, SYF2, PAF1, CDC42, COPS3, MRPS5, TBCD, RPAIN, ARFRP1, SNRPD3, EIF2B1, FEN1, BUB1, CHERP, ELP1, FDXR, SSRP1, PSMD6, ELP2,
MNAT1, PRPF40A, CENPA, TSEN54, THG1L, PLA2G10, BDP1, RBM48, RPS2, MRPL27, DDX24, SUPT16H, ALG1, SMARCB1, MRPL55, CHMP5, MBTPS1, RPA3, TUBGCP5, RNPS1, CCT5, KIF23, SON, RBBP5, FARS2,
LARS2, GNL2, RBM14, FOXD4, LSM3, ZNF559, VPS28, IPO7, TP63, TOMM20, METTL14, NDC80, TIMCC, MRPS34, PPA2, UBE2L3, TTK, DDX18, RRP1, ACIN1, ATP5F1B, MCM4, COPS4, LRPPRC, MRPL49,
SETD1A, CRNKL1, GET1, MRPL4, MRPS21, EAF1, MRPL14, XPO5, RBM28, PAXBP1, RPL35, AFG2A, CSTF1, RTF2, SRRM1, VARS2, INTS5, CHAF1A, SNAPC4, NUP160, BORA, DOHH, STX5, NELFA, SEC61G,
RPL30, SRSF1, METTL1, ATP6V1E1, FARSA, MRPS10, SART3, XRCC5, HSD17B12, RPL36, MRPS35, LSM4, CDC40, NAT10, UBC, DDX51, SMG5, MRPS16, IK, SCFD1, TMED7, RBBP8, HSPD1, COPZ1, TRIT1,
DMAP1, BRF1, MFAP1, PSMD2, THOC1, RPF2, GFER, DIS3, KIN, POLR2H, PSMD11, GMPS, ZBTB35, MRPS24, RPS7, JAZF1, RPL34, UBA52, PPAN, PSMC4, ISCA2, ERCC2, MRPL38, HNRNPU, PSMD12,
RPS15, SOD2, TUBGCP3, SMN2, CINP, PRPF4, RFC5, AQR, MED22, IFITM3, ATP5ME, ATP5F1E, ACTR6, GTF3C2, UTP18, GBF1, QRSL1, SMG6, MRPS18B, POP7, MSTO1, NRBP1, TELO2, PTCD3, POP1,
POTEG, EMC1, WDHD1, MRPL45, RGPD6, RPP25L, TOPBP1, RPF1, NOL7, TP53RK, ELAC2, HNRNPM, DDX47, UFD1, MAD2L1, TTF2, PRPF3, ORC1, SNIP1, ZC3H18, SRP72, MRPL16, SLC39A10, TOP1, TERF2,
PRORP, MIS12, VIRMA, ELL, EBNA1BP2, H3C15, GGTLC2, MED18, GET3, TMED2, PI4KA, NUBP1, EIF4G2, EIF5A, CCT8, MRPL34, SNRPB2, TBCE, RCC1L, NSA2, ESS2, TGS1, SKA3, CEBPZ, SF3B6,
VMP1, RPAP2, RPE, TTI2, UBA3, RPLP1, CYB5B, MCMBP, NPAT, H2BC11, ANAPC5, MED17, RIOK2, DDOST, DNAJA3, LTV1, PLRG1, GTF2H4, MRPL2, FIP1L1, EIF4E, ACTB, GINS3, TEX10, AAMP,
MED6, INTS7, ATP5F1D, FAM25G, VPS51, UBE2N, UBAP1, PSMC2, AQP7, RAD9A, ZC3H8, INTS4, CEP43, SCD, PKM, CTNNBL1, ADAT2, CUL1, THOC5, CDCA5, HMGCS1, CCT6A, POLA2, EPN3, PTPN11,
RBMXL1, POLR3C, SRFBP1, MYBL2, DCTN3, METTL3, POLR3E, KRABD5, PDE12, FGF10, SMNDC1, MVK, GNB1L, OR1J1, EXOSC7, SRP68, CCND1, DDX23, SRSF11, MRPL28, CCDC174, FBXO5, TIMM13, EEF1G, TBCA,
RAD51C, LSG1, TFB2M, CDK11A, IPO13, USP8, MRPL46, SOX2, RPS27, ALYREF, SRP9, TPRKB, ATP6V1H, TPT1, ARPC4, GTF2H2C, ATP6V1C1, INTS2, NXF1, TXN, ZNF574, TSLIG3B, GTF2A1, RAD51D, NAA25,
TPR, FMC1-LUC7L2, RMI1, DAP3, GNL3, DDX59, ZNF407, SNAPC3, CDC73, CRLS1, CACTIN, XRCC3, UTP11, MRPL20, ADSL, FLII, SLC35B1, WDR70, POLR3D, GRSF1, ACTR8, CYCS, METTL17, TXNL4B, MED26,
TADA3, EEF2KMT, EIF4G1, RRP7A, PPP2R1A, CTPS1, RPL17-C18orf32, CEP131, TTC1, UQCRH, MPHOSPH10, DNAJC8, STX18, TIMM9, PYM1, RPL6, MRPL36, ARGLU1, HAUS3, RPUSD4, ORC5, TWNK, RARS1, EXOSC3, SPRTN,
SLC25A26, SHQ1, AGAP6, POLD2, PDAP1, TADA1, NUCB1, MCM3AP, RBAK-RBAKDN, MRPS9, MTG2, TMEM258, PSMG3, GOLGA6A, TAF5, NAA20, PPARGC1B, GMPPB, OSTC, PIK3CA, MEPCE, CYC1, KIF14, PSMB1, PGD,
ORC3, KAT5, MRPL17, MRPS22, ATF4, AHCTF1, SGO1, WDR24, HAMP, TPI1, TFB1M, DNAJB6, EXOC3, ERCC3, UFM1, FAM86B1, PTBP1, DIMT1, ANAPC13, NCAPD2, MTG1, ANLN, HECTD1, KDM8, TAF7,
NOLC1, BOP1, NOP53, DENR, RPAP3, ZNF236, TSEN2, WDR46, GOSR2, COX7C, PSMD8, MRPL23, ATP5MF, BRCA1, PPRC1, GJA3, ILF2, NOL11, TAF1B, COA7, HYPK, TRMT10C, RPP38, DR1, NUP54,
GTF2F2, TBP, TRNAU1AP, VPS13D, ESF1, SSBP1, TAF10, TEDC1, DSN1, SPCS3, SETDB1, LARS1, METAP1, DDX11, EXOSC9, LRRC37A3, RPL28, RNF14, DDX27, CEP192, TIPIN, PET117, INTS8, ATP5F1C, DIDO1,
LSM6, STARD7, SRRT, LSM10, RANBP2, MRPS31, ANKRD20A2P, IBA57, MRPS25, SURF6, REXO2, YBX1, CMPK1, HAUS8, METAP2, COA6, LSM11, CTR9, U2SURP, MRPS7, HAUS4, PDPK1, KIF18A, ZNHIT6, RPS21,
MYBBP1A, NAPG, CHORDC1, SNRNP48, ZCCHC9, TFAM, NFE2L2, SUGP1, MRPL51, MRPL35, CENPC, TAF5L, CCNK, ORC4, PPP6C, TSG101, MICOS10, VPS52, RBFA, NUP153, PPP2CA, VPS41, POP4, COX5B, BCLAF1,
EIF2B5, RPL7L1, MRPL32, PSMB7, TSEN34, CCDC86, GFM1, JTB, ICE1, CHMP3, TRMT61A, GEMIN7, HGS, COPS2, NCAPH, GEMIN4, POLG2, MTERF4, GTF2H2, CRKL, NOL8, C1QBP, DOLK, 729574, BUD13,
URB2, ZBTB17, THOC3, MRPS27, COG1, NFYC, HSPE1-MOB4, COX17, POLR1F, DDX1, FASTKD5, INTS14, EWSR1, YJU2B, RPUSD3, DHX16, WDR7, RBM42, NUBP2, TAF8, NUP98, DICER1, CTU1, ZNG1B, RRP9,
DDX6, FNBP4, TRMT5, PGAM1, PRDM10, CNOT9, NSUN4, MRPS18C, PTCD1, SUCO, NUP155, ZFP69B, ACTR10, GRWD1, NAF1, NBAS, PFDN5, HMGCR, PNN, EIF3H, SLC4A7, CHMP1A, NUP62, UTP25, KNL1,
RPL41, EXOC4, HMGN2, RTRAF, EXOSC1, TEN1, AKIRIN2, SART1, GTF2H1, RICTOR, SLC25A3, SRP19, PPIE, RPSA, TADA2B, NUP214, ZNF317, SEC63, RTF1, PWP1, BCAS2, NDUFS5, HLA-C, PPIL2, NFYB,
LSM5, TBC1D3B, BRCA2, ZWINT, TTC4, GTF3C3, CHMP7, CIT, NOL12, ITGB7, DHX9, MYO1H, PPM1E, TAF6L, CCT7, CENPH, VPS54, GTF3C5, WDR33, VEZT, ATP5PB, MED10, RRP15, PPP1R2, POLG,
PHAX, MRPS2, TICAM2, REV3L, THAP11, INS, MED7, CLSPN, NAA35, MRPL24, PPY, TLN1, USPL1, COX6C, ERAL1, SFSWAP, CSTF3, PIK3R2, H2BC4, LINC03124, LRRC37B, FTSJ3, NOM1, CENPE, MCM3,
KLC2, RNF40, YY1, RCL1, HAUS6, CEP85, EFL1, GALP, MRPL13, BARD1, SPDL1, RAC1, STIL, TUBB8, EDC4, COQ4, PDE4DIP, GTF2H3, IPO9, POLRMT, PPP1R7, ZNF492, ACACA, UQCRFS1, CHLSN,
ISG20L2, EIF1, SPCS2, TUBA1C, EIF4B, MAU2, RIC1, COX19, ATR, TUBD1, GTF2E2, SIN3A, ARID3A, NDUFS1, TUBB4B, TMED8, SRSF6, SLC39A5, MRM3, TAPT1, ZNF335, GLRX5, TSFM, GTPBP10, ZFC3H1,
MRPS26, LEMD2, CEP55, MIPEP, MRPS28, YPEL5, GTF3C1, UTP6, MRPL44, SEM1, HSPA8, EP300, SEC16A, CHGA, DRAP1, WDR25, ZFP90, ASB4, ATP5F1A, MRPL22, MRPL3, AASDHPPT, STRN, BCAR1, SDHD,
POLR1G, USP39, ACLY, PPP2R3C, VPS37A, SRRM2, PNKP, DHX30, VPS18, KRTAP5-7, CCP110, MRPL9, SUPT20H, TNNT2, BNIP1, BIRC6, DLG1, MED20, NPIPB6, ARID2, CPAP, SSB, TMEM184A, RAD52, SRSF10,
DDX21, EXOC7, COX5A, COX4I1, DPH1, UBA6, CWF19L2, WARS2, CUL2, MRPL54, NPIPA1, PSD4, LCE1C, UQCRC2, PTK2, SPATA31A6, ZNF468, SKIC8, WBP1L, TEFM, AMBRA1, GOLGA6L10, NOS1AP, GCN1, SUPT4H1,
H2BC13, SUGT1, C9orf78, SKP2, MOG, ZNF442, NSL1, DNLZ, H2AX, NDUFB5, POU5F1B, VPS35, BAP1, IFT70A, MRPL19, PNO1, TUFM, ZNG1C, DDX28, RPS19BP1, CNN2, OR4F4, SRPRB, CAMLG, CCDC59,
XRCC2, CXXC1, PTPA, RIF1, PDCD6, TEDC2, PPP1CB, ZNF676, ILF3, RFC1, NOTCH2NLA, SDC1, PPP1R11, ANKRD49, COG2, CCNB1, TAF2, NOPCHAP1, ARPC2, COG4, H2BC14, NBPF3, E4F1, MRPL48, KATNB1,
MRPL58, PAGR1, ALG1L1P, CBX1, NOC2L, EPC1, DPH5, RPL36AL, SNRNP40, OST4, PTDSS1, DPH6, OR2M3, ALDH18A1, PXN, DHX36, AP2M1, YTHDC1, ZSCAN20, CSDE1, ATP6V1D, NDUFB7, AATF, C1QTNF4, OLFML3,
DCTN1, BTF3, CHTOP, TUBA1B, UQCRC1, SMARCE1, MRPS18A, CPSF6, MRM2, TUBE1, NUP88, TPP2, NELFCD, PSME1, TAF1A, HIRA, DDX19A, TRPV3, NUP107, CLASRP, SRCAP, KCNC3, ZC3H4, HSF1, ACO2,
IMPDH2, EMC4, WSCD2, NUCLEOLIN, IFITM2, PTAR1, ARRB1, OR8D1, NDUFB4, MRPL40, RAB6A, H2BC6, AURKAIP1, AP2S1, C1D, CENPL, CFD, NUMBL, MCRS1, OR7D4, LIMS1, PCM1, JUN, RAD17, TRA2B,
OTOP1, PC, UBXN4, PFDN4, NOA1, COA3, RHOA, DNTTIP2, GAR1, CUL3, CENPS, UNC45A, MIMS1, ILK, KHSRP, GYS1, NPM1, C19orf53, SERBP1, MRE11, YEATS4, DARS2, FDPS, DEK, C19orf25,
NBEAL1, CWC27, GSDMA, ARF4, DCTN4, GPATCH1, GOLGA8K, TFRC, PRPF39, DDX19B, OR2T3, NPB, ANKRD11, ARPC3, PARS2, OR1E2, NDUFA10, NSRP1, HSCB, SDHB, MTRNR2L8, SDHC, CSNK1A1, CEP152, TFAP4,
PPIA, CFAP20, SLC33A1, TUBB3, MED24, NELFE, GAK, SYT1, TMED10, SNUPN, TIMM23, MED28, TRUB2, WDR4, BTAF1, VPS45, ATP5MG, ETFB, UROD, MED19, RHEB, YEATS2, UQCC2, PAXIP1, ABHD11,
ELOC, GTF3C4, SLC35G6, GEMIN2, NKAPD1, CARS2, ANAPC10, COX11, UBA5, MRPL30, BCAN, SARNP, CRACD, STN1, NDUFAF8, MRPS15, GATC, RBSN, MAX, COASY, CA5A, LENG8, RNF168, KRTAP4-2, COG7,
SDAD1, FZR1, ZNF254, SAMM50, TKT, WDR36, EMC2, TIMM29, TACC3, FBLIM1, MED29, NDUFB10, NDUFB6, MRPL37, RPL29, UBE2S, UTP23, COA5, TSC22D2, NSMCE1, ITGB5, GOLGA6B, YAE1, TMSB10, PRKRIP1,
NDUFA11, ABCG1, ERVW-1, NCKAP1, LURAP1L, KRT10, TMX2, DHFR, ADRM1, TUBGCP6, OR5K2, MED21, ZNF253, DSCR4, FXN, MIIP, PIK3R4, DDX46, PABPC1, SRPRA, CADM4, BET1, WTAP, MYO18A, AHCY,
LSP1, DBF4, NDUFS8, PDCD5, RNF20, LIN9, NFRKB, FAM32A, AGAP5, USP7, NUDT4, ATRIP, UBR5, ING3, CPOX, DDX52, NDUFA6, UQCRB, PALB2, CWC25, TRPM7, MTRFR, USP10, ABT1, EIF5B,
MAGOH, ALG8, NDUFB3, DPY30, SLC30A9, NDUFB8, GPHRA, DHODH, NSMCE3, NPIPA5, DIAPH3, HOXD13, SH3GL3, GLE1, CNOT1, RAB10, POC1A, KANSL1, TUSC3, GPR17, CHTF8, EEF1B2, PRPF18, SAP130, EXOC1,
SEC62, ANGEL1, SRF, CFL1, HMGA1, PGPEP1, BCS1L, MED9, SPDYE1, ZNF133, CCDC43, MCAT, OR7A10, MZT1, DYNLT4, OR1D2, TERF1, INTS13, NDUFAB1, DDX17, HGF, SCAF1, SMG7, MTERF3, CEP135,
SKP1, TOR2A, LCN8, KLHL11, USE1, MVD, ZCRB1, KRT18, CCNL1, TRAF2, ZC3H3, H2AC20, TMEM82, PDK2, RFC4, RINT1, MINDY2, CCAR1, CTAGE9, STRIP1, COX15, MAP2K7, PSENEN, SLC25A28, OSBP,
H2AC12, EGLN2, SPDYE2, ZNF506, CDC26, ICE2, UQCRQ, ZNF763, ZNF629, UMPS, RFFL, ACTR1B, SLC7A8, MRPL1, FOXD4L6, TUBA1A, CACNB3, MTIF2, FRG2, H2AC13, TRMT6, COQ7, ACHE, GSTT2B, NDUFS2,
MAPKAP1, CPNE7, GPR61, AGO2, NARS2, STAT5A, PNISR, BCCIP, OR2T5, PPAN-P2RY11, OVOL2, USF2, ATP6V0D1, NDE1, FOXL2, WDR83, CUL7, VPS37C, GTPBP8, CCNC, MST1, DNAJB11, GOLGA6L6, HEMK2, SLC4A5,
GPI, ATP5PF, NDUFS3, POT1, HS6ST1, DYNLL1, COQ5, ASH2L, AKT1, INO80B, AMD1, CTDNEP1, COX16, OGFR, BAK1, RABIF, KRTAP9-4, LSM12, CKAP2L, RNF8, OR7A17, HSPA14, PRODH, COG8, NGRN,
DAZAP1, PDCD7, WWTR1, POGZ, GON4L, NPHS1, GABPA, APC, ACD, ST20, CDK6, PDCD6IP, TSLIG1, DET1, NUP58, GET4, COP1, PISD, COG6, NDUFAF3, NDUFAF7, PRRC2A, KLHL12, H2AC6, ELMO2,
PRAMEF6, RNF123, PBRM1, EIF2S2, TMEM64, ZW10, CTC1, TRIP13, VPS29, SEPHS2, RPS26, CFDP1, ASS1, PPIAL4G, BCL2L1, OR1J4, COX10, SUMO2, RPIA, CBLL1, LCN10, SP1, STXBP1, LTBP3, CYFIP1,
NDUFA2, H3C13, EXOC2, DRG1, OGDH, GOLGA6L1, RSRC2, WRAP73, SLC38A7, SMC6, SGPP1, MBTD1, GRAMD1A, PLEKHN1, UBE2C, TOE1, H2AC4, DHX35, SLC35A1, PARN, RNF5, NDUFA5, CAD, ARGFX, ZNF14,
WDTC1, THAP12, MRPL50, TBC1D20, AHCYL1, GADD45GIP1, SYT15, PHF12, CORO7-PAM16, LIN52, TAF12, NUDCD3, CDK2, DPPA5, SKA1, PABIR1, PPIL1, RBM4, SEPHS1, TEKT2, VPS33A, PPP4R2, BPTF, MAPRE1, RPL13A,
MKNK1, LIG1, ATP5PD, CYP1A2, GFM2, ATAD3A, NUMA1, NDUFC2, DERL2, OR51E1, DPM2, TAF1D, EPOP, CNOT2, IFNLR1, ATL2, PROCA1, COL11A2, RMND1, FMNL1, TUBA3D, MYADM, PSPC1, PCNT, TMEM242,
KCNC1, HTT, AAAS, UQCC1, NSD1, USP37, TGIF1, NDUFB9, RSAD1, TNFAIP2, ZNF382, PTTG1

Screen: Cell-essential genes in KYSE-70
To identify gene hits at an FDR < 0.05, ORCS estimated FDRs for the CERES Avana dataset using customized gold-standard positive and negative sets of genes. The custom positive set included genes essential in at least 90% of cell lines in both the CERES Avana dataset (PMID:29083409) and the 10 lines included in Bertomeu et al. (PMID:29038160). The custom negative set included genes essential in zero cell lines from one of the two datasets and in <=10% of the other dataset.
Cells: KYSE-70 (Cancer Cell Line)
Setup: Timecourse, 21 Days
Phenotype: cell proliferation
